Organism: Homo sapiens
Source: Harmonizome dataset Carcinogenome Chemical Perturbation Carcinogenicity Signatures
Set type: small molecule perturbation
Association: gene-small molecule perturbation associations by differential expression of gene following small molecule perturbation
Measurement: gene expression by L1000 assay

Increased expression (28):
- CHMP6 (charged multivesicular body protein 6)
- GSTZ1 (glutathione S-transferase zeta 1)
- CEBPD (CCAAT enhancer binding protein delta)
- UBQLN2 (ubiquilin 2)
- PRR15L (proline rich 15 like)
- CASP2 (caspase 2)
- RPP38 (ribonuclease P/MRP subunit p38)
- LCN2 (lipocalin 2)
- PPP1R13B (protein phosphatase 1 regulatory subunit 13B)
- PLS1 (plastin 1)
- CXCL2 (C-X-C motif chemokine ligand 2)
- PPARG (peroxisome proliferator activated receptor gamma)
- KIF5C (kinesin family member 5C)
- MLLT11 (MLLT11 transcription factor 7 cofactor)
- CBR3 (carbonyl reductase 3)
- HLA-DMA (major histocompatibility complex, class II, DM alpha)
- GPER1 (G protein-coupled estrogen receptor 1)
- CHAC1 (ChaC glutathione specific gamma-glutamylcyclotransferase 1)
- VGLL4 (vestigial like family member 4)
- JADE2 (jade family PHD finger 2)
- RRS1 (regulator of ribosome synthesis 1)
- PIH1D1 (PIH1 domain containing 1)
- CD40 (CD40 molecule)
- CHN1 (chimerin 1)
- RAB31 (RAB31, member RAS oncogene family)
- CYREN (cell cycle regulator of NHEJ)
- MEST (mesoderm specific transcript)
- MMP2 (matrix metallopeptidase 2)

Decreased expression (21):
- LDHD (lactate dehydrogenase D)
- TLR4 (toll like receptor 4)
- IARS2 (isoleucyl-tRNA synthetase 2, mitochondrial)
- SLC35F2 (solute carrier family 35 member F2)
- UGDH (UDP-glucose 6-dehydrogenase)
- HMG20B (high mobility group 20B)
- TUBB6 (tubulin beta 6 class V)
- SLC7A5 (solute carrier family 7 member 5)
- RAI14 (retinoic acid induced 14)
- PPP2R5E (protein phosphatase 2 regulatory subunit B'epsilon)
- MAPK13 (mitogen-activated protein kinase 13)
- HEATR1 (HEAT repeat containing 1)
- CAB39 (calcium binding protein 39)
- EBNA1BP2 (EBNA1 binding protein 2)
- RNF167 (ring finger protein 167)
- WASHC4 (WASH complex subunit 4)
- NRIP1 (nuclear receptor interacting protein 1)
- BNIP2 (BCL2 interacting protein 2)
- UBE2W (ubiquitin conjugating enzyme E2 W)
- MOCS2 (molybdenum cofactor synthesis 2)
- PRPF4 (pre-mRNA splicing tri-snRNP complex factor PRPF4)

Gene list: CRCGN010_HEPG2_24H:D23
tris(1,3-dichloro-2-propyl) phosphate 2.49 um perturbation at 24 h in HEPG2 (Carcinogenome)
